Organism: Homo sapiens
Source: Harmonizome dataset LINCS L1000 CMAP Signatures of Differentially Expressed Genes for Small Molecules
Set type: small molecule perturbation
Association: gene-small molecule associations by differential expression of gene following small molecule perturbation
Measurement: gene expression by L1000 assay

Increased expression (34):
1060P11.3, ACLY, AHR, APOD, CCL4, CD300A, CDKN1B, CEBPD, CNPY3, COL11A1, CYTIP, DPP4, EPCAM, EPHA3, EPS8, ERBB3, GPR183, GRB7, KLHL24, KRT19, MGP, NID2, PAPSS2, PDGFRA, PELI1,
RGS1, SCYL3, SERPINA3, SESN1, SLC1A1, TNFRSF21, TNFSF10, VAV3, XCL1

Decreased expression (36):
ADM, AKR1B10, ALCAM, ALDH1A1, ATF5, BASP1, CA2, CDC25A, CEACAM7, CSTA, CXCL8, CYP1B1, DNAJB1, EFNB2, F2RL1, F3, FOSL1, GCH1, GNAS, GPRC5A, GPX2, HBEGF, ID1, ITGA6, KLF10,
MAT2A, NELL2, NRG1, ODC1, OLFM4, PNP, S100P, SERPINB5, SIK1, TIMM9, VIM

Gene list: BRD-A18328003_GDC-0980_BT20_3_h_0.12_um
